LJP005 SKBR3 24H-mitoxantrone-0.04
Homo sapiens, Enrichr library LINCS L1000 Chem Pert

Set type: genes differentially expressed after treatment with a drug or compound
Resource: https://clue.io/

Up-regulated or higher (65):
- SDC4 (syndecan 4)
- ICAM1 (intercellular adhesion molecule 1)
- TUBB2A (tubulin beta 2A class IIa)
- CXCL13 (C-X-C motif chemokine ligand 13)
- SOD2 (superoxide dismutase 2)
- FHL2 (four and a half LIM domains 2)
- ENC1 (ectodermal-neural cortex 1)
- PSMB9 (proteasome 20S subunit beta 9)
- JCHAIN (joining chain of multimeric IgA and IgM)
- DDX60 (DExD/H-box helicase 60)
- BIRC3 (baculoviral IAP repeat containing 3)
- SLC2A6 (solute carrier family 2 member 6)
- IGKV1-5 (immunoglobulin kappa variable 1-5)
- IGFBP2 (insulin like growth factor binding protein 2)
- IL32 (interleukin 32)
- TSKU (tsukushi, small leucine rich proteoglycan)
- TRAF1 (TNF receptor associated factor 1)
- MAFF (MAF bZIP transcription factor F)
- LCN2 (lipocalin 2)
- DMD (dystrophin)
- PSMB8 (proteasome 20S subunit beta 8)
- RNF19B (ring finger protein 19B)
- IFI27 (interferon alpha inducible protein 27)
- ADRB2 (adrenoceptor beta 2)
- SERPINB5 (serpin family B member 5)
- ADM (adrenomedullin)
- VCAM1 (vascular cell adhesion molecule 1)
- RIN2 (Ras and Rab interactor 2)
- PLPP3 (phospholipid phosphatase 3)
- DEPP1 (DEPP autophagy regulator 1)
- TLE4 (TLE family member 4, transcriptional corepressor)
- CCL5 (C-C motif chemokine ligand 5)
- TNFAIP3 (TNF alpha induced protein 3)
- AMOTL2 (angiomotin like 2)
- CXCL8 (C-X-C motif chemokine ligand 8)
- GATA6 (GATA binding protein 6)
- RELB (RELB proto-oncogene, NF-kB subunit)
- CCL2 (C-C motif chemokine ligand 2)
- GZMA (granzyme A)
- ATF3 (activating transcription factor 3)
- KLF4 (KLF transcription factor 4)
- TAP1 (transporter 1, ATP binding cassette subfamily B member)
- KLK11 (kallikrein related peptidase 11)
- NIBAN1 (niban apoptosis regulator 1)
- FGFR3 (fibroblast growth factor receptor 3)
- CEBPD (CCAAT enhancer binding protein delta)
- CCNE1 (cyclin E1)
- TYMP (thymidine phosphorylase)
- SLC2A3 (solute carrier family 2 member 3)
- NAV2 (neuron navigator 2)
- NFKBIA (NFKB inhibitor alpha)
- SOCS1 (suppressor of cytokine signaling 1)
- TNFSF10 (TNF superfamily member 10)
- GBP1 (guanylate binding protein 1)
- COL14A1 (collagen type XIV alpha 1 chain)
- CXCL9 (C-X-C motif chemokine ligand 9)
- PALLD (palladin, cytoskeletal associated protein)
- SLC39A8 (solute carrier family 39 member 8)
- AMIGO2 (adhesion molecule with Ig like domain 2)
- SGK1 (serum/glucocorticoid regulated kinase 1)
- RASGRP1 (RAS guanyl releasing protein 1)
- TNFRSF9 (TNF receptor superfamily member 9)
- CCL20 (C-C motif chemokine ligand 20)
- KRT14 (keratin 14)
- CXCL10 (C-X-C motif chemokine ligand 10)

Down-regulated or lower (49):
ACTA2, ARG2, ARL6IP5, ASPN, BEX3, C6orf62, CD24, CD46, CDC20, CP, CPE, CRABP1, CRIP2, DBN1, DKK1, ENPP1, EPCAM, FXR1, GRB7, GUCY1A1, HOXA5, HOXC6, HSPA8, KIF20A, MGP,
MYO5C, NFIB, NPY1R, OBSL1, PCDH9, POSTN, PROM1, RAD51C, RPS11, SELENOP, SLC6A14, SMARCA1, SORL1, SOX11, SPDEF, SPP1, ST6GAL1, TMSB15A, TMT1A, TPBG, TRPS1, VCAN, VTCN1, XBP1
